Halofantrine
Homo sapiens, Enrichr library LINCS L1000 Chem Pert Consensus Sigs

Set type: genes differentially expressed after treatment with a drug or compound
Resource: https://maayanlab.cloud/sigcom-lincs/#/Download

Up-regulated or higher (242):
AAMDC, ABCA8, ACADVL, ADA, ADH1B, AHNAK2, AHR, AKR1C1, AKR1C2, AKR1C3, ALDH1A3, AMIGO2, ANGPT1, AP2S1, APOE, AQP3, ARG2, ASPA, ASS1, ATP2B4, BCAT2, BICC1, BIN1, BTBD3, C3,
C7, CARMIL1, CBFA2T3, CD14, CD1D, CD36, CD58, CD7, CDH11, CDKN1C, CDR2L, CDS1, CHAC1, CHGB, CHST1, CILP, CLEC3B, CNPY3, COL4A5, COMP, COPE, CPVL, CRLF1, CSNK2B, CTSL,
CUTA, CXCL14, DAAM2, DAPK1, DCN, DCUN1D4, DDX39A, DDX41, DEPTOR, DKK1, DPM3, DPP4, EEF1A2, EFHD1, EGFL7, EGR3, EHD2, EMP2, ENPP1, ERVMER34-1, EVI2A, EXOC3, F12, FBLN1, FBLN2,
FGB, FLRT3, FST, FUT1, FXYD2, G6PD, GABRE, GALNT14, GAPDH, GHR, GJA1, GLRX2, GNA15, GNAI1, GNAS, GNMT, GOT1, GPC1, GPR37, GRB14, HGF, HOXB2, HOXB6, HOXC6, HPSE,
HSPB8, IDH3A, IFI30, IFIT1, IL1B, IMPA2, INPP5A, IPO13, ISG15, ITGA4, ITPR3, KAZN, KCNE4, KCNS3, KDM5D, KLHDC3, KRT10, L1CAM, LAMA5, LAMB1, LEF1, LGALS3BP, LPAR1, LPAR2, LRRC15,
LY6E, MAF, MAP7, MBP, MCUB, MEA1, MFAP5, MLLT11, MMP19, MN1, MOCOS, MRPS16, MRPS2, MTRR, MX1, MYRF, NAV3, NELFE, NID1, NIT1, NLGN4X, NNMT, NOTCH1, NPR3, NPTX2,
NQO2, NRP1, NTS, NUCB1, NUDT9, NUP210, NUPR1, NVL, NXN, OLFML3, P3H2, PAK1, PAPSS2, PCOLCE, PDE1A, PDGFRA, PDXK, PDZRN3, PHACTR2, PIH1D1, PIK3R3, PLAAT3, PLCB3, PLXNC1, PNKP,
POLE2, PPIC, PPL, PPP1R14B, PRKCZ, PROCR, PSAT1, PSD3, PSMA6, PTK7, PTPN13, PTPN3, PTS, QPRT, RBP4, RCAN2, REC8, RGL2, RMND5B, RND3, RNH1, RPS4Y1, RTN2, RUVBL1, S100A4,
S100A8, S100A9, SAC3D1, SDC1, SEMA3B, SH3GL3, SLC20A1, SLC2A6, SLC3A1, SLCO4A1, SLIT2, SNAI2, SOWAHC, SPON2, SRPX, SST, ST6GALNAC5, STUB1, TACC3, TBC1D8, TCF21, TENT4A, TEX30, TFAP2C, TFPI2,
TGFBI, THBS1, THBS2, TIMM8B, TIMP2, TIMP3, TNFAIP2, TNNT1, TRPS1, TSPAN13, TUBG1, TWIST1, TXNDC9, VLDLR, WASHC5, WT1, ZDHHC11

Down-regulated or lower (246):
ABLIM1, ACSL3, ADD3, ADIRF, AGPS, AIM2, AKAP12, ALCAM, ALDH1A1, ALDH2, ALDH5A1, ANO1, ANXA1, APOLD1, AQP1, ARG1, ARHGEF6, ARL6IP1, ATP10B, ATP5MC2, ATP6V0E2, BCL3, BHLHE41, BLM, BPGM,
CAB39, CASP2, CAST, CAV1, CAV2, CBX7, CD59, CDK14, CDKN1A, CEACAM5, CEACAM6, CEP68, CHI3L1, CHST11, CIAO3, CLCN3, COBL, COCH, COG7, COL9A2, COPZ1, CREB1, CRYBG1, CSGALNACT1, CSTA,
CTSE, CX3CL1, CXADR, DAZAP2, DCLRE1C, DIPK1A, DKK3, DMD, DNAJB6, DRC9, E2F2, EFCAB14, EIF4B, EIF5A, ENTPD1, ERAP1, ERBB4, FABP7, FAM171A1, FAXDC2, FCGBP, FERMT1, FGF1, FGF13, FLI1,
FOXC1, FOXN3, FTO, FUCA1, FXR1, GAB1, GADD45B, GALC, GALNT10, GLUL, GPR137B, GPRC5B, GSDMB, GSTP1, GTPBP8, HHEX, HMGCS2, HNRNPL, HSP90AA1, HSP90B1, HSPD1, IDH1, IFI27, IGFBP5, IL2RG,
IQCK, IRF2, IRS2, IVNS1ABP, JAK2, KCNJ16, KCNN4, KDM3A, KDM6A, KIF1B, KLF2, KLHL24, KRCC1, KRT14, KRT15, LAMC2, LANCL1, LASP1, LGALS3, LGALS4, LIMA1, LMO4, LPP, LSM5, LTA4H,
LTF, LUC7L2, LXN, LY75, MAGEA12, MAGEA3, MAGEA6, MARF1, MCL1, MGP, MMP1, MMP3, MNAT1, MPHOSPH8, MT1E, MT1F, MT1G, MT1H, MT1HL1, MT1X, MT2A, MXI1, MXRA7, MYB, MYCL,
NAP1L1, NBR1, NEBL, NFIB, NMI, NR3C2, NUDT4, NXT2, OGA, OLFM4, OPTN, OSBPL9, OXTR, PCBP2, PDE4B, PDLIM4, PELI2, PHLDA1, PI3, PLCB1, PLEKHB1, PLGRKT, PNMA2, POSTN, POU4F1,
PPP1R16B, PPP3CA, PSIP1, PTGER4, PTPRK, R3HDM2, R3HDM4, RAB11FIP1, RARRES1, RBM34, RELB, RESF1, RGCC, RHOB, RNASE3, RNF128, RPS26, RPS5, RUBCNL, SATB2, SEC62, SELL, SERTAD2, SET, SH3BGRL,
SINHCAF, SLC12A2, SLC22A4, SLC2A1, SLC35E3, SLC6A14, SNAP25, SNAPC3, SOBP, SORBS2, SORD, SORL1, SOX9, SP140L, SPINK4, SPP1, SSPN, SSR3, STAT1, STEAP1, STK38L, TARBP1, TCN1, TFF1, TFF3,
TGFA, TGM2, TMBIM6, TMCC1, TMEM106B, TMT1A, TNS1, TOMM20, TP63, TSPAN8, TUBB2A, VCL, VWA5A, WASF2, WFDC2, WIPF2, WWOX, XK, ZNF267, ZNF430, ZNF91
